CPC006 SW480 6H-BRD-K04853698-10.0
Homo sapiens, Enrichr library LINCS L1000 Chem Pert

Set type: genes differentially expressed after treatment with a drug or compound
Resource: https://clue.io/

Up-regulated or higher (99):
- CLCNKB (chloride voltage-gated channel Kb)
- HEBP1 (heme binding protein 1)
- MAP2K2 (mitogen-activated protein kinase kinase 2)
- PHKB (phosphorylase kinase regulatory subunit beta)
- HLTF (helicase like transcription factor)
- AFF1 (ALF transcription elongation factor 1)
- RB1 (RB transcriptional corepressor 1)
- RTN3 (reticulon 3)
- NBR1 (NBR1 autophagy cargo receptor)
- HAVCR1 (hepatitis A virus cellular receptor 1)
- XBP1 (X-box binding protein 1)
- NR0B1 (nuclear receptor subfamily 0 group B member 1)
- HLF (HLF transcription factor, PAR bZIP family member)
- NEU2 (neuraminidase 2)
- TNFRSF11B (TNF receptor superfamily member 11b)
- ANK1 (ankyrin 1)
- TCP10L3 (t-complex 10 like 3 (pseudogene))
- COPS8 (COP9 signalosome subunit 8)
- EP300 (EP300 lysine acetyltransferase)
- APOOL (apolipoprotein O like)
- CD44 (CD44 molecule (IN blood group))
- CEND1 (cell cycle exit and neuronal differentiation 1)
- IL16 (interleukin 16)
- UTP14A (UTP14A small subunit processome component)
- NR0B2 (nuclear receptor subfamily 0 group B member 2)
- KDM3A (lysine demethylase 3A)
- KDM4B (lysine demethylase 4B)
- NABP1 (nucleic acid binding protein 1)
- ARID5B (AT-rich interaction domain 5B)
- AQP1 (aquaporin 1 (Colton blood group))
- KBTBD2 (kelch repeat and BTB domain containing 2)
- ITCH (itchy E3 ubiquitin protein ligase)
- SLC29A1 (solute carrier family 29 member 1 (Augustine blood group))
- CYP51A1 (cytochrome P450 family 51 subfamily A member 1)
- KIF18B (kinesin family member 18B)
- TAPBPL (TAP binding protein like)
- DICER1 (dicer 1, ribonuclease III)
- DTNA (dystrobrevin alpha)
- CD81 (CD81 molecule)
- HINT1 (histidine triad nucleotide binding protein 1)
- UBAP2L (ubiquitin associated protein 2 like)
- CACNA1I (calcium voltage-gated channel subunit alpha1 I)
- KDM4A (lysine demethylase 4A)
- NCR3 (natural cytotoxicity triggering receptor 3)
- GSAP (gamma-secretase activating protein)
- QKI (QKI, KH domain containing RNA binding)
- NUP214 (nucleoporin 214)
- RGS10 (regulator of G protein signaling 10)
- DCAF11 (DDB1 and CUL4 associated factor 11)
- PTMA (prothymosin alpha)
- LOX (lysyl oxidase)
- ATG9A (autophagy related 9A)
- MARS1 (methionyl-tRNA synthetase 1)
- PIP4K2A (phosphatidylinositol-5-phosphate 4-kinase type 2 alpha)
- HTR5A (5-hydroxytryptamine receptor 5A)
- PPP1R14B (protein phosphatase 1 regulatory inhibitor subunit 14B)
- AKR1B1 (aldo-keto reductase family 1 member B)
- ZNHIT2 (zinc finger HIT-type containing 2)
- BEX4 (brain expressed X-linked 4)
- DNMT1 (DNA methyltransferase 1)
- DUSP6 (dual specificity phosphatase 6)
- TIMM44 (translocase of inner mitochondrial membrane 44)
- DDX28 (DEAD-box helicase 28)
- COL10A1 (collagen type X alpha 1 chain)
- RAMP2 (receptor activity modifying protein 2)
- LAP3 (leucine aminopeptidase 3)
- TANC2 (tetratricopeptide repeat, ankyrin repeat and coiled-coil containing 2)
- CCDC30 (coiled-coil domain containing 30)
- FNBP1 (formin binding protein 1)
- CCHCR1 (coiled-coil alpha-helical rod protein 1)
- MELK (maternal embryonic leucine zipper kinase)
- ZNHIT3 (zinc finger HIT-type containing 3)
- SYNRG (synergin gamma)
- COPS7B (COP9 signalosome subunit 7B)
- COCH (cochlin)
- TBC1D9 (TBC1 domain family member 9)
- DMWD (DM1 locus, WD repeat containing)
- NPR1 (natriuretic peptide receptor 1)
- PGM1 (phosphoglucomutase 1)
- ERGIC3 (ERGIC and golgi 3)
- ANKRD12 (ankyrin repeat domain 12)
- ARHGAP33 (Rho GTPase activating protein 33)
- ZNHIT6 (zinc finger HIT-type containing 6)
- NTRK2 (neurotrophic receptor tyrosine kinase 2)
- FBXO24 (F-box protein 24)
- ZNF148 (zinc finger protein 148)
- MTMR7 (myotubularin related protein 7)
- REEP5 (receptor accessory protein 5)
- TG (thyroglobulin)
- CREB3L1 (cAMP responsive element binding protein 3 like 1)
- PPP2R5D (protein phosphatase 2 regulatory subunit B'delta)
- SFRP1 (secreted frizzled related protein 1)
- ERAP1 (endoplasmic reticulum aminopeptidase 1)
- LMO4 (LIM domain only 4)
- NRTN (neurturin)
- HFE (homeostatic iron regulator)
- FAM234B (family with sequence similarity 234 member B)
- KCNJ12 (potassium inwardly rectifying channel subfamily J member 12)
- CLN3 (CLN3 lysosomal/endosomal transmembrane protein, battenin)

Down-regulated or lower (76):
ANKRD34C, CD8B, AP3S2, ASH1L, LSR, STXBP2, OTUB1, RAB21, NGRN, ADCK2, DNAL4, AMZ2, BDH1, ADGRB3, RAB27A, MIR9-1HG, MACF1, ELP4, CSPG5, CD55, BTNL2, ELAVL1, INPP4B, HTRA1, TRAPPC13,
ATRX, CDH2, EXTL1, ABCC3, ASPH, CAPRIN1, CRTC3, CD3E, APOC4, CCDC25, CRY2, CDKN2D, IL17RC, C6orf62, ENOPH1, CLASP2, DCK, BCAT2, FGA, CALM1, DTNB, COBLL1, VPS28, ARHGEF7, ADO,
DEPDC5, GAR1, CRB1, PTK2, ATP9A, RETREG2, ANK1, ARID4A, CLCN7, CIB2, CPNE6, BRCA2, BABAM2, NIT1, FRS2, DNAJB1, BIRC2, FDFT1, AKR1C1, LAMP5, ADAMTS2, GGA1, CLDN18, FOXD2, ASGR2,
ATXN7L1
